Gene set: GP2
Species: Homo sapiens
Database: Harmonizome dataset LINCS L1000 CMAP CRISPR Knockout Consensus Signatures
Description: glycoprotein 2 (zymogen granule membrane). This gene encodes an integral membrane protein that is secreted from intracellular zymogen granules and associates with the plasma membrane via glycosylphosphatidylinositol (GPI) linkage. The encoded protein binds pathogens such as enterobacteria, thereby playing an important role in the innate immune response. The C-terminus of this protein is related to the C-terminus of the protein encoded by the neighboring gene, uromodulin (UMOD). Alternative splicing results in multiple transcript variants. [provided by RefSeq, Jan 2015] (NCBI Entrez Gene Database, 2813)
Link: https://ncbi.nlm.nih.gov/gene/2813
Set type: gene perturbation
Association: gene-gene associations by differential expression of gene A following perturbation of gene B
Measurement: gene expression by L1000 assay

Increased expression (249):
OLFM4, MAGEA3, VEGFA, CCL20, PITX3, FCGBP, GNA11, ATF3, S100P, PEG3, PROM1, CLCA1, FABP1, SLC26A3, SCG5, CXCL8, LCN2, H1-0, SLC26A2, CXCL3, PEG10, GNAS, TSPAN8, LEF1, XIC,
MUC2, ASNS, ASS1, PTCH1, EPB41L4B, EPHB2, TMEM158, ZG16, TFF1, INSM1, TNFAIP3, CLGN, HSD11B2, LITAF, SPRY2, SI, ZNF91, LRRN3, CCL4, UBR7, RRAGD, PKIA, LGALS4, MAB21L2, GPA33,
PLAT, ADAMDEC1, IRS2, DLK1, SPINK4, NCAM1, MAPKAPK5, UGT2B17, VDAC1, UAP1, LGALS13, ZKSCAN1, MAGEA12, MEP1A, MT1X, MDK, SLC19A2, PRDX2, FAM171A1, G0S2, ROBO1, PLA2G2A, DUOX2, IFRD1, G3BP1,
CXCL2, CXCL1, ARID4A, ITM2A, EXT1, COG2, BTG1, CDH17, MOCOS, KRT20, AKAP9, NUPR1, F3, IL7R, ETFB, AGT, REG1B, TBC1D31, CPE, ADH1C, COL6A2, SOD2, NAMPT, TRIB3, SOBP,
BST2, AREG, MEN1, LEFTY1, OTULINL, CEACAM5, PFN2, ZC3H12A, HBEGF, TLK2, GOLM1, RFK, DMAC2L, ID1, DEFA6, SMAD7, ZBTB10, TMEM45A, TSC22D1, IGFBP1, MUC13, PDE10A, PADI2, ENPP1, DEFA5,
REG3A, SNAI2, CHKB, DGAT1, ZNF3, SFRP1, ITM2C, GOLGA8A, DDIT3, TMEM38B, CREM, MXRA7, NR4A3, GCG, CCNB1IP1, REG1A, NHS, UGT2B15, ABCB1, TOMM20, ZMIZ1, CPVL, NR4A2, PTTG1, SPINK1,
MGAT4A, APOB, MMD, ITK, DLG5, ABLIM1, SPAG1, MS4A12, PDLIM4, LGR5, CLDN3, SGCE, BEX4, GTF2IRD1, NUSAP1, CTH, PIN1, DHDDS, ATP8B1, CAMK2N1, SLC31A1, TMEM255A, CD3D, MAGED2, NR3C2,
CHI3L1, CASD1, GGH, SLC25A13, CFTR, CGRRF1, MLXIP, NDN, BUD31, RELB, AOC1, DHRS7, GCH1, RHOBTB3, ZNF331, CHD7, NR1I2, MMP3, VIL1, WTAP, CYC1, SPRY4, DERL1, NR1H2, ZCCHC14,
EXOSC8, FAM162A, MMP9, IGFBP5, HSD17B2, RAD21, DYNLT3, GUCA2A, PTP4A2, LAMC2, FAXDC2, VDAC2, CLCA4, JAM3, PRKACB, HCRTR1, MXRA5, SORBS2, FTH1, PKIG, AUTS2, AMPD3, BTG3, MAFF, NAB1,
NDUFB7, MSRB2, LCK, FOXN3, YIPF5, P4HTM, PGCKA1, HIGD1A, TCF7, ARHGEF40, FIS1, KLK1, PLOD2, BIRC3, PGAP1, CHPT1, BDH2, ARL14, ITGAV, RUNDC3B, MT1G, BCL11B, DUSP8, CEACAM7

Decreased expression (249):
RPS4Y1, TACSTD2, CSTA, AQP1, HOPX, CYP4B1, AQP3, SFTPC, HMGCS1, FGFR3, KDM5D, MTCL1, HSPB8, THBS2, PPL, SNAP25, TBC1D9, PPP1R3C, EIF1AY, CXCL14, RAI14, AKR1C3, CTSH, MALL, SCGB1D2,
UPK1B, CRYBG1, KRT7, CASP2, SFTPA2, NDNF, SLC15A2, SLC17A3, ZNF589, FOLR1, SFTPD, NNMT, DAPK1, TFPI, ARHGAP29, SLC34A2, PCNA, NR2F1, SFTPB, STC2, CYB5A, BAG3, KRT6A, ALOX15B, PGC,
RBPMS, CLU, CHST15, FASN, CRYM, HPGD, TXNDC9, MFHAS1, LPCAT1, ACLY, CELSR1, SCGB2A2, CYP2B6, BBOX1, NRN1, FBP1, MB, H2BC5, YTHDF1, CLEC2B, GJA1, TRIM22, TP63, SPINK5, ABCA3,
RNH1, BHMT, SPRR1B, DCLK1, EZR, COLEC12, PLXNC1, DDX10, LRP2, AKR1C1, CTSZ, ALCAM, GPRC5A, CD36, ADIRF, SCGB1A1, CYP1B1, TPM2, SULT1C2, CDC42, EAF2, IGFBP4, PDZK1, FRY, WFS1,
FLRT3, MYH11, DHCR24, BICC1, IL1R1, SCUBE2, PLS3, INA, ZW10, SLC16A4, GLDC, SLC25A46, AHNAK, SEL1L3, CALML3, HEATR1, ALDH3A1, NHERF1, MPZL2, PDLIM2, MLPH, PMM2, HLA-DOB, FABP4, SPRR3,
MAFB, ITGAM, HMOX2, STK10, JCHAIN, ZNF512B, IVL, TGM2, SERPINB2, RRAS2, SDC1, GGTLC1, GGT1, IGF2BP3, MICAL2, MYOF, RESF1, HOXB7, CAV1, SPINK2, ECHDC3, MAOB, FEZ2, ESR1, H2BC12,
KLK10, DRAM1, ACACA, FAM234B, PTPN13, S100A10, RBM47, LAMA5, CILP, ARHGDIB, KRT17, EPS8L2, ELF3, NEFH, SLC47A1, LEPR, IGSF3, GSTA1, ALDH4A1, EHD3, LMO3, CSRP1, SWAP70, IDH1, GGNBP2,
SQOR, MYO1C, DPY19L1, G6PD, ABCC1, COL21A1, ANXA9, DPYS, GGCT, MNAT1, UBE2G1, CYBA, EGFL6, KCNJ15, EIF5A, RAB3B, LDOC1, ADAMTS1, CRIP1, CALCRL, NOL3, AKR1C2, DPP4, LAMP5, ACAA1,
ABCD3, CLCA2, TPBG, CFI, LYPLA1, SRGN, MMP7, SMYD3, PTGIS, KRT15, LASP1, BCAT2, DNAJA3, WWC1, PGD, SV2B, VCP, MET, CRIM1, PLN, FCGR2B, CALB1, ANXA10, ANOS1, SLC17A7,
TRIM16, TAGLN, CPA3, IGFBP6, PRODH, RAB11FIP1, GALNT14, SLC2A4RG, TALDO1, STK32B, OPN3, NLRP2, CADM1, ITGBL1, TPSAB1, CISH, FAM3C, BZW2, SPRR2B, KRT13, APLP2, EXPH5, SPRR1A, KRAS
